Gene list: BRD-K35826866
Species: Homo sapiens
Database: Harmonizome dataset LINCS L1000 CMAP Chemical Perturbation Consensus Signatures
Set type: small molecule perturbation
Association: gene-small molecule associations by differential expression of gene following small molecule perturbation
Measurement: gene expression by L1000 assay

Increased expression (278):
DUSP22, PER2, IFT74, PLTP, BAZ1B, ARID3A, TREML2, LPGAT1, PSME3IP1, SPAG7, CELA2B, FSCN1, IL4R, HGFAC, LRP4, INTS3, PSMD11, NDST2, PRDM10, FEZ2, SIK2, ZFHX2, PNLIPRP1, TRIM27, RFX3,
MORN1, PSMD7, USP20, ANXA11, SRPK1, CLIC2, ZFC3H1, ZNF592, APOL1, ST18, RBM19, SNCAIP, CKMT2, STX2, TNPO2, NALF1, CELP, BMERB1, LALBA, WNT2, F11R, RPLP0, NPY1R, PGR, USB1,
HTR2B, CUZD1, RPL4, VAMP7, LAMC2, IMPG1, GJC2, C10orf95, TIAM2, MYL3, ZNF609, CLPX, TPBG, PLA2G2D, SH3PXD2A, MAN2A2, TRDN, GPR153, REC8, TUBGCP4, OR10H3, PBX2P1, MANF, CDC37L1, CUL7,
SERPINA1, TNFAIP6, FH, DENND1B, RRH, OR7A10, SELP, PLCH2, GYPE, ORM1, SLAMF8, NUDT9, FCER1A, KRT1, B3GALT4, ZSWIM1, SERPINB13, TAL1, LRP8, SAA4, RCL1, SLC2A6, LILRB5, SLC37A1, AGGF1,
INS, SALL2, CDYL, TLR6, FGFBP1, TTLL5, HOXD11, CACNA1H, CLBA1, IL18BP, ARSB, PIGZ, RPL30, GJA4, RAB21, URGCP, DSC2, CLEC10A, ZNF24, PWP1, CCL22, CEACAM3, GARRE1, EFNA1, ATF7IP2,
CPA3, KCNC2, UPK1A, HOXC5, PDE9A, UPK1B, NBR2, PI4KB, CTDP1, FBLN2, ZNF271P, VPS50, GUCA1A, KIT, GALNT1, KMT5B, PHKG2, TRPV2, PSMD1, DNASE1L1, SETD6, NKX2-1, CEBPE, SHB, PIK3R4,
RGL2, LGI2, CDC42EP2, APOBEC3F, SETD1B, ZNF124, BOLA1, DLGAP1, FMOD, CSN2, ITGA2B, TTPAL, TUT7, TCTN1, HECTD4, POLR1C, ST20, LAMB3, GATA1, MCCC2, FKBP6, MOK, STX18, RBMX2, CNOT1,
ADA, GNL1, ST7, PLA2G7, MRAP, MYO7B, SLC2A4, EXTL2, DNAAF8, SLC18A2, RPL17, IL3RA, F13A1, STAT5A, ST3GAL2, TCF3, PQBP1, FOXJ1, EBLN2, CMA1, CDC5L, MAP3K7, PLCXD1, FAXDC2, MON1B,
TCN1, CIAPIN1, CAMKK2, NFX1, NDUFAF1, MC1R, NEO1, TNKS2, PCDHA5, TBL1Y, RAB13, NOX5, MYO10, CPA1, ASXL2, CUEDC1, SLC16A5, PLEKHA8P1, CCL18, MEIS1, ZC3H13, RPL23A, RASA4, IGFBP1, MYH7,
TFF3, INTS14, CASQ1, CCL17, PEX11B, FAM20B, SOX2, DPP8, PLXNB1, ENTPD3, ACVR1B, AKR1C1, BRD3, TRAM2, RING1, KMT2D, ATXN2, PLEKHG3, NPHP4, AQP7, AKR1C2, PDE10A, IKBKB, GREB1, FGB,
CENPE, B9D2, WDR7, TNFSF14, CMAS, MPI, CD209, ZBTB39, PHIP, NAB2, PIK3C2B, ASCL1, ALOX15, DCUN1D1, PCDHB3, DDR1, DPY19L1, SLC2A1, TOX3, DNASE1, GRK1, CUTC, C8orf44, GALNT2, CRHR1,
ANKRD2, POU6F1, AGTR2

Decreased expression (248):
EXT1 NME1 DDX18 UFM1 WNT16 FKBP1A H2BC5 PTPRK COTL1 FGF4 HLA-F-AS1 GLOD4 GNG12 PTPRG GADD45B NPTX2 RAB30 CA5BP1 NUDT15 CA10 SLC2A4RG CELSR3 SAC3D1 CDK6 CYP17A1
CRCP ALDH3B2 UXS1 ALK GDF11 CDH13 GADD45A TSN IFITM2 MTARC2 XYLT1 SAE1 TBC1D29P UBA5 HBS1L INSL3 CLPB TRIM62 GNG3 NMT2 INSIG2 RNF10 PRELID3B ADM DSCC1
COL4A1 PARVA GPD2 ATP4A NAPA LINC01278 F12 FAM168A RSAD1 CNGB3 IFRD1 GPR19 CYP11A1 ARIH2 IFITM3 WASF1 ARHGAP29 HLA-DRB6 U2AF2 H1-0 EMC1 KCNIP1 MSN L1CAM PVR
CUBN SLC45A2 RAP1GAP2 KRT81 ZPR1 SUN1 PPM1F PPIP5K2 GSR THAP9-AS1 ANK3 FGFR2 CHSY1 COX8A SHROOM2 APLP2 OGFRL1 PPFIBP1 BMPR2 IKZF5 MYO1C ARL8B DDX41 IRX4 APAF1
ASB13 ZNF280B TECTA MCAM NCKAP1 TUBA1B RPRM LZTS1 SHCBP1 SAMHD1 DENND2A ARMC9 TUBG2 ETNK2 RAPGEF4 NR4A2 CARS2 CHCHD7 DDX39A EIF3M VIPR1 HPCAL1 RAB11FIP5 SDC1 SUPV3L1
KHK UTP6 SSB SLC16A2 LGALSL GTF2A1 ATF6B CALM3 CTNNB1 PRR15L NAA16 MSL2 SRPX FAM76A DDX3X GNPTAB CATSPERZ MT3 ABCC8 PCNX4 TPD52 PYGB PTCH2 GRM7 DLG3
HNRNPH1 SIPA1 OAT AGBL5 ICOS SERHL2 SNX16 BTBD18 DPEP2 CSPG4 ZNF208 ZNF23 PCLO GPR18 MTERF4 UBE2M DR1 ZP2 RGR REEP5 DDAH1 UBE2NL CEP112 PPP1R15A TRIM3
INHA LRRC59 PUM2 KLF12 DGKZ UGGT1 PRKG2 UBP1 CD81 EMID1 PLEKHO1 SLC47A1 STK10 CHAC1 MKRN2 CEP15 PLK2 ATP8A2 SEC14L1P1 LBH SLC39A14 RRAS2 EPHB4 SCNN1G HABP4
NRXN2 NOX4 SPRY4 EXTL1 IMMT CDHR5 BCAT1 LAG3 MTSS2 DDT TEX13A KDELR2 MTMR12 SLC6A1 ABCB9 LOC202181 TPI1 PTP4A1 HSD3B2 TAF1C LINC00588 AP2S1 RANBP17 NGFR LHX2
EFNA2 GPR17 CBX4 PXMP4 SERPINB7 TOLLIP RPL23AP7 RUVBL2 TMEM147 ARHGEF9 SEPTIN9 PLOD1 NKAIN1 FBXL7 PPEF1 ZNF365 POU3F2 MICAL1 TAF2 PEG10 GATM PPP3CC PRM1
